Organism: Homo sapiens
Source: Enrichr library L1000 Kinase and GPCR Perturbations
Set type: genes differentially expressed after knockdown, knockout, mutation or overexpression of the named gene
Resource: https://clue.io/

Up-regulated or higher (300):
TCP10L HPCA PDE4A NR1H2 PRAMEF12 BBS7 HOXA6 GPR162 EFNB1 MTRF1L DDO FSTL4 ARSD MC1R ZNF613 IVD DIAPH2-AS1 RBM41 SYT5 UPK2 BTF3P11 RAD54L2 GRIN1 KDELR1 ACTR5
TBX10 EIF4G1 ROM1 IL25 TUBBP5 HMX1 MECP2 EPN2 NR0B2 IDS MGC2752 P2RY4 CHST4 HAPLN2 PRPH2 FH PCDHA5 SAFB2 FILIP1L CRYBB2 MGC4859 ADTRP SLC39A9 ATG101 PCDHB17P
MRPS18A HRH3 TRIP11 CCDC40 NDUFA2 PRAMEF11 DOT1L LZTS1 TEX15 IQSEC2 GHRHR TTLL5 THAP3 TASL KLHL22 INSRR DIO2 GPR21 CD2BP2 MTNR1A LINC01565 LOC100130741 FBXL18 BOLA1 TREM1
PAX7 POU4F2 LOC100131510 CACNA1E GADD45GIP1 HTR3B DISC1 PDE12 UNC13A PAK5 IGSF9B CGRRF1 HAMP ACO2 ELOVL5 S100A5 KLHL26 NR2F6 CDK5 THRA S1PR2 TMEM115 TAB1 CRTAC1 FKBP5
ZNF335 GABRD ZNF778 CYTH2 GPR22 CEP41 WHRN ZNF408 DGCR2 SLC8A2 MOB3B ATP6V1E1 RAB40AL LDOC1 INHA TAF9 TEX261 FBXL8 KCNS1 HYI NEUROD6 EXOSC1 TOM1L2 GNRH2 ULK2
FBXL7 SCAI CD22 OR2B2 NEIL1 NGDN MAPKAPK5-AS1 GFOD2 ZNF282 NAGA RUSC2 ITSN1 SIGLEC9 KAT6B PDX1 MASP1 SNX27 CD80 GNAT1 GKN1 MED20 CYSLTR1 SRP14 ZBTB22 SDF2L1
MAGEB3 OSBPL10 MRS2 OR10H3 YIPF4 IARS1 MC3R PLEKHA6 CACNA1H NAA40 KCNA6 RSU1 P2RY6 CFAP68 RAB9BP1 SCNN1A TTC38 TNFSF14 CHRNA4 TRHR ATP6V0A4 PRY GPR161 FARS2 KIF25-AS1
NEU3 RPUSD2 MTOR TMEM74B KIR2DS3 CFAP74 ZNF205-AS1 DHX30 TRMU ASIC2 MAP2K7 CNTN5 GNB1L KLHL23 PNPLA2 IFNA7 IFNA10 SPIN2A H3-4 SLC17A7 ABCF2 MLXIP ZKSCAN5 CHAT PDHX
H2BC21 TMEM208 RAG2 ZNF768 HHLA1 TSPAN8 INTS1 ZNF355P CADM3 ACTL7A ART4 NRIP2 HSD3B2 ECSIT SLC10A2 SIX5 IL36R JPH2 RTF1 ADAM3A UBE2L3 SLC2A6 IFNA8 TEX12 C6
KLHDC2 CTLA4 DND1 VCX2 CACNA1F INPP5E CSNK1G1 ZC3H7B PTPRU GBX1 BRIP1 ERN1 CCDC33 ASB8 SMAD3 NDUFV2 MUM1 SERPINA3 ZKSCAN8 SPTB PCDH11X LLGL1 CIITA RARS1 LOC100287387
MYH7 PLA2G1B ATP5F1D SCGN SLC35E1 BCL2L10 EMX1 ELL LILRA5 TPP1 NTNG1 ATP6V1B1 CMTR1 SHH ADRA2C TF MADD EXTL3 PRAMEF10 ADAMTS12 C19orf73 PRPSAP2 G6PC2 CAMK2A RASGRF1
VAC14 COPS4 KCND2 ABCA11P H4C7 THPO CACNG2 TRIM46 MIER2 TAF1C KCNJ5 VPS50 HUS1 EPS15L1 COA4 EIF3K F11R KDSR IQGAP1 PPP1R37 CENPI TXNIP LOC100272228 INHBC BFSP2

Down-regulated or lower (300):
AARS1, ABCA12, ABCC6, ACSBG2, ACSM1, ACVR1B, ADGRE1, ADRB3, AGBL5, AKR1B1, ALDH8A1, AMIGO2, ANXA7, APOL6, APPBP2, ARHGAP10, ARL2, ARPC5, ASPH, ATMIN, ATP13A2, ATP1B1, ATP5ME, ATP6AP1, ATP6V0C,
ATP8A2, ATXN3, AURKAIP1, AVL9, BCOR, BCORL1, BEAN1, BMPR1B, BMS1, BOK, BORA, BRWD1, CAB39, CCDC9, CCDC93, CCNT2, CCT5, CD81, CELSR3, CEMIP2, CHRD, CHRNE, CLCC1, CMA1, CNOT9,
COL18A1, COX10, CRY1, CSDE1, CUL4A, CYP4F12, CYP4F3, CYTH1, DBR1, DCAKD, DCTN2, DCTPP1, DDAH1, DDI2, DENND6B, DEXI, DHX57, DIDO1, DOK4, DPYSL2, DPYSL4, DYRK1A, DZIP1, EDAR, EEF1A2,
EIF2B1, EIF4E2, EIF4G2, EIF5, ELOA, ELOVL1, ENOPH1, EPB41L3, ERCC6L, EXOSC10, EXOSC2, EXOSC4, FAM168A, FGF6, FPR2, FUBP3, GAA, GABRG3, GDF15, GLRX5, GOLT1B, GRIK5, GRM4, HADH, HDGF,
HEG1, HLCS, HMGXB3, HNF1B, HNRNPDL, HNRNPF, HNRNPK, HSPA9, HTN1, IER3, IFIT5, IGL, IL22RA1, IL2RG, ITGB5, ITSN2, KCNC2, KDM2A, KIF20B, KLRA1P, KREMEN2, KRT81, LEPR, LGALSL, LIMD1,
LMCD1, LMNA, LOC388796, LOC399904, LOC81691, LRAT, LRRFIP2, LSM3, LY6G6E, LYN, LYPLA2P1, MAB21L4, MAK16, MAP6D1, MAX, MDM4, MEP1A, MEX3C, MIA3, MID1, MIR622, MLEC, MLX, MNMIP1, MRE11,
MRPL28, MSL2, NAA16, NACA2, NCBP1, NIF3L1, NME1, NOL10, NOP10, NOP14-AS1, NT5M, NUP54, NUTF2, ORC2, OXA1L, OXSR1, P2RY1, PAAF1, PADI3, PAK2, PAK4, PALS1, PAPSS2, PC, PDGFRB,
PDIA2, PDK3, PDXDC1, PEF1, PELI2, PEPD, PFDN6, PFKFB3, PFN1, PGAP6, PHKA1, PIM2, PIWIL1, PIWIL2, PLA2G3, PLK4, PLSCR4, PNMA2, POLI, POLR2D, POLR2L, POMT1, PPIB, PPP1R8, PPP3R1,
PRKAB1, PRKCA, PRKN, PRKY, PRM2, PRMT2IP, PROCR, PRODH2, PTGES, RAB2A, RAB5B, RABL3, RAI1, RAN, RASGRP2, RBBP4, RGS9, RNF141, RNMT, RPAP2, RPL37A, RPS4Y1, RRP12, SARAF, SELE,
SENP6, SEPHS1, SFRP5, SIL1, SLC13A4, SLC25A36, SLC25A37, SLC2A1, SLC35B1, SLC7A5, SMARCAL1, SMC3, SNX11, SNX4, SON, SP3, SPTBN1, SRRM1, SRSF1, SRSF3, SRSF7, SSTR1, STAB1, STAT5A, STOML2,
STRA6, STUB1, SYNE1, TAF15, TAFAZZIN, TBL1Y, TCF15, TGS1, TIMM23, TLK1, TNIP3, TNKS, TNMD, TRAF2, TRAP1, TRIM21, TRIM37, TRPC1, TSPAN3, TTF1, TUBA4B, TUBB2B, TUBGCP5, UBASH3A, UBE2E1,
UBN1, UBOX5, UCHL1, ULBP1, UMPS, USP25, USP39, VIM, VPS26C, WDCP, WDR43, WEE1, XBP1, XPO1, XRCC5, YBX3, YY1AP1, ZBTB18, ZBTB48, ZBTB7C, ZCCHC4, ZMYM3, ZNF174, ZNF518A, ZWINT

Gene list: PRKCQ knockdown 96h A549
